Gene set: Tetracycline (hydrochloride)_NCI-H1573
Species: Homo sapiens
Database: Harmonizome dataset Tahoe Therapeutics Tahoe 100M Perturbation Atlas
Description: Tetracycline (hydrochloride) perturbation in NCI-H1573 cell line (Tahoe Therapeutics)
Set type: drug perturbation
Association: gene-drug perturbation associations by differential expression of gene following drug perturbation
Measurement: gene expression by RNA-seq

Increased expression (100):
FAM13A, FTH1, MT2A, TMEM165, NGLY1, MKI67, CES1, ERO1A, NDRG1, RPS3, NAMPT, KMT2E, FHIP1A, RABGEF1, CAMTA1, HYOU1, RBPJ, UBA6, SEPTIN2, ARRDC3, OGA, TSC22D2, ZNF292, MXI1, BRWD3,
LANCL2, BNIP3L, FTL, CYP24A1, TMEM45B, PTPN12, CSNK1A1, DTNA, RUNX1, P4HA1, BLZF1, WDR26, RTN4, KDM2A, KDM5B, BRWD1, WDR45B, HILPDA, P4HB, ARID2, RPS12, RNF149, PYGL, TNRC6A, HELZ,
RNMT, ESCO1, PRRC2C, YTHDC1, SRP54, NFAT5, YEATS2, KMT2C, NEK7, ACBD3, UBE2O, UBE2D3, COQ10B, SMC4, ARL6IP1, KANSL1, ANKRD12, FRY, ARID4B, ARGLU1, ATP13A3, TMEM87A, ZNF148, ZFC3H1, IFNAR2,
PPP3R1, AGO2, ARHGAP5, ELL2, MYO1B, RPL37A, SUCO, PHLDA1, CUL3, YWHAZ, TMF1, FAM117B, MINDY2, SEC23A, NIPBL, HNRNPU, KDM6A, GNAI3, RB1CC1, SREBF2, KCMF1, AKAP9, PPP1R12A, PCBP2, ROCK1

Decreased expression (100):
EGFR, ASPH, THSD4, PTPRM, CEACAM6, LMO7, GAPDH, ACTG1, CAV1, PDLIM5, PHLDB2, INTS6, PDE4D, LAMC2, HERC4, CD55, MYOF, CXCL8, RNF213, EFNA5, LRP1B, AGAP1, ARIH1, KRT7, SHANK2,
AHNAK, SEMA3C, LPP, ANXA2, SLC7A11, ZSWIM6, S100A10, MYO1E, CCND1, FNDC3B, SCEL, GPRC5A, HOMER1, KRT18, IMMP2L, CUX1, IGFBP3, PARP14, VCL, SP100, PM20D1, DSCAM, CEACAM5, MAML3, TBC1D8,
NR4A1, ASAP1, GRAMD1B, KCNMA1, TNS3, NHS, NABP1, AKR1C1, SLC38A2, LGALS12, CATSPERB, TMSB10, BRIP1, KRT8, EGR1, UGDH, NSUN6, AP1S3, CMIP, MCTP1, RIMS2, AHNAK2, IGFBP5, NCOA7, PRKCA,
SMYD3, GNB1, CCSER1, PITPNC1, BCAR3, SLTM, EIF2AK2, LOC112694756, MAP7, SVIL, PATJ, IGF1R, ABCC3, HIVEP2, HSPA5, NPAS2, TPM4, TXNRD1, FOXP1, UGGT2, SMOC1, BZW1, CTBP2, NFKB1, NRIP1
